Organism: Mus musculus (genes given as human orthologs)
Source: Harmonizome dataset RummaGEO Gene Perturbation Signatures
Set type: gene perturbation
Association: gene-gene perturbation associations by differential expression of genes across RNA-seq samples from NCBI GEO
Measurement: gene expression by RNA-seq

Increased expression (503):
PIK3IP1, TMC8, ICOSLG, BAIAP3, THRA, TSPYL4, TRPT1, NFKBID, SESN1, CRTAM, FRY, FNBP1, SYNE2, S100A4, CIC, EPB41L5, IL7R, LARS2, KIFC2, BAIAP2L1, CLK1, GLRB, FGF1, PRICKLE2, GTF2I,
TENM3, PATJ, RNF145, NUMA1, RANBP10, YPEL5, TMSB10, FBXL20, CHPT1, ACP5, ARID3B, CSRNP1, HEATR5A, CERS6, SEMA7A, RNF32, ACSS1, TENT5C, CHD2, TRIM21, CD1D, CRACR2B, GIMAP8, RAMP3, OTULINL,
APBB1IP, SLC6A19, ITGAM, VIM, IKBKE, SIAH3, EYA2, PLD3, NDRG1, FANCI, IL10RA, NSD3, TMIE, TXK, IFI27L2, ITGB7, LDLRAP1, GRIP2, TTC28, ITGA2, MBNL1, C16orf54, CEP97, CALCOCO1, GFOD1,
ABLIM1, FBXO32, CARNS1, IFNGR1, L1CAM, CREBRF, ARHGEF18, NCOA2, KLF13, ARHGEF1, RFLNB, ACOXL, HECTD2, CARF, ST8SIA1, SLC12A7, HCST, SLC1A5, FLOT2, LRRC71, DOCK2, KLF3, PDE1B, UBA7, NSG2,
RASSF2, CARD14, CCNG2, TCP11L2, ZNF260, TSC22D3, MXD4, CHD3, INPP5D, ITPKB, TECPR1, CRACDL, SCML4, PRRT1, RGCC, EGR3, RASGRP2, SSH2, FMO5, MYO1F, N4BP2L1, MAN2A2, SAMD9L, RTP4, WFIKKN2,
SKAP1, KMT2D, CXCR4, SACK1F, PPP1R12C, C4orf50, DAP, FLT3LG, OTUD1, PPP3CA, C10orf105, FAM193B, CYP2S1, XDH, TTYH3, ATP6V1D, ATF7IP, PLGRKT, TMEM191C, ARRB1, NFAM1, RAPGEF4, TRAF3IP3, CDKN1B, ANKRD42,
EPSTI1, RAB37, SIX3, LEF1, CD46, EPHA5, SUN2, GRAMD1B, SPATA6, KIF22, KIF15, GRAMD2B, ITPR2, CNGA1, OGT, ARL4C, SMAP2, EGR2, SAP25, SLC27A3, DYTN, TPH1, JAKMIP1, SATB1, PRKD2,
B3GALT5, SEPTIN4, SH2D4A, UCP2, BRD2, CDH23, SCG5, ELAPOR1, ALS2CL, LETM2, MAP4K4, DNTT, GRAP2, DENND1C, ART4, PHF1, SGK1, CDH13, COL26A1, ZSWIM4, DNAH8, SLC44A2, PIK3R5, ST3GAL1, SMARCA2,
RRAD, WNT10B, POU6F1, ABCA1, NR4A3, TPCN1, STAT5B, SORCS2, SMPDL3A, DGKA, KIF3A, SMAD7, TRIB3, SLC12A6, RASAL3, PDE2A, AXIN2, TXNIP, NR2E1, EVA1C, ADGRE5, CHST2, KLF6, H2AC19, CFAP141,
CAP2, TCF7L1, PATL2, HID1, SPATS2L, PYROXD2, ZBTB4, SELENOP, PPFIA3, HECA, SLC36A2, CD55, CHD7, TNFRSF9, LENG8, MEX3B, GPRIN3, AQP3, GRAMD1A, GPR146, PLK3, NFIA, DOP1B, SRXN1, LRRC75B,
EGR1, MAP3K19, ITGA4, PAQR7, PDE4D, IRF8, ANKRD11, KCNIP2, GALNT6, ARMH4, SIK1, ADNP, ADCY7, CNP, PODXL2, SLC7A13, FAM222A, PNPLA7, DTX3L, FBXL12, FLNA, CRIM1, PHYH, ZMYND10, BLTP1,
SATL1, FSCN1, ZSWIM6, FGF22, SP100, HP1BP3, AKAP8L, ARC, ZC3HAV1L, HSD11B1, ST8SIA6, ARHGAP45, GMFG, ST8SIA4, PREX1, SACK1G, QRFP, SRRM2, RYK, NKTR, KHDRBS3, RIMS1, CCNL2, TMBIM1, FAM78A,
FCRL5, MEF2D, MADD, PTPRE, PLAUR, CAMK2N1, BRPF1, LPP, IL6R, DZIP1, COL11A2, UBASH3B, GIMAP4, ENTREP3, RERE, AIRE, RAI14, VIPR1, VAMP1, DHDH, HNRNPLL, MAP4K2, C1orf21, SELPLG, HIVEP3,
NACAD, SYNE1, LMNTD1, IRF7, OR7C2, ITGB3, PEA15, HERC1, HIC1, PTPRF, TMEM71, ARHGAP4, CACNA2D4, TNFSF14, KSR2, MAN1C1, WFDC3, MTURN, ADRB2, HLA-DOB, MUC3A, CD160, EFHB, SIPA1L2, STK38,
COX7A2L, VPS37B, MYCBP2, TMEM63A, KLF2, GM2A, CHRM3, NRP1, TNF, TMEM9B, CELA2A, IGF2BP1, NR4A2, ZBTB20, DDX17, TET3, CD274, MYLIP, KDM6B, RSRP1, CBX7, PER1, PDK1, PCSK1, SYN3,
SLC35G2, NR4A1, PRKD3, PRRT2, MACF1, TAGAP, SARAF, NLGN1, MTSS1, FOSL2, IRF1, IFIH1, PDZD2, PECAM1, CREBL2, RNASEL, DMBT1, ONECUT3, SPO11, RIGI, PARP16, BCL6, SIK3, ADORA2A, KMT2C,
STMN1, SLC9A9, THEMIS, TDRP, RASGRP1, RASA3, SIPA1L1, MOV10, CDC42SE2, PTPN22, MGST2, USP28, THADA, ARHGAP25, SEMA6C, S1PR1, APPL2, F2R, DPP4, ATP8B4, TBC1D32, FYB1, IRAK3, ZNF704, PTGS1,
JPH3, AFMID, BRIP1, TFR2, LFNG, SELL, ADD3, ST6GAL1, PRF1, EXTL3, BCL9L, AKAP13, ZNRF1, ZSWIM8, FOXG1, GABBR1, CLCF1, EHD3, PAPSS2, PBXIP1, P3H3, ARIH2, MED14, CARD6, ORAI2,
ABCG1, PDCD4, FBN1, KIF21B, CYLC1, SH2D1A, MAPK8IP3, REXO5, TGFB1I1, GMNC, SHC3, ARL5C, JAG2, PPP1R9B, MARCKSL1, CD7, FYN, DGKH, MSGN1, IL18R1, CCDC158, TESMIN, CCPG1, ITPR3, YPEL3,
VSIR, CRLF3, ITGB2, KBTBD11, GPRC5B, TNFSF10, MAP2K3, ISY1, CRACD, LMO2, THG1L, PSTPIP2, ITGA9, KIDINS220, LGMN, BTG2, SASH3, EEIG1, CHL1, ADAMTS10, CDC25B, EPAS1, STAT1, RIPOR2, TRIB2,
RUNX1, KLHL24, ANKRD13D

Decreased expression (453):
SLA, DARS1, PLEKHA8, PABPC1, CCT4, NDUFAB1, PKM, TXN, CANX, ACHE, PHB1, MDH2, MALT1, DNAJA1, PSMA6, HDGF, NFAT5, TP53INP1, GFM1, PIM2, TG, SUMO2, HSPE1, PRPS2, PPP2CA,
IDE, ATP5F1B, PSMB7, CD53, PRKCA, CDK2AP1, PAPOLA, VPREB3, SNRPB, GLRX3, PSMB3, EIF5A, PSMA5, CHMP4B, PTPN6, AREL1, COPZ1, PFKP, PSME4, SLC25A4, RPS2, BFSP2, CCR7, GANAB, TNFRSF18,
ADAM19, HSP90AB1, ADSS2, CUL2, DOCK10, ERH, NACA, ACSL5, ATIC, MTPN, GAPDH, GARS1, ATP5PB, YWHAZ, IGFBP4, HSPA9, CDK6, RPL9, CISH, SMS, TOPBP1, IGF1R, TOP2B, DNM1L, UTP20,
CUL4B, CUL3, RPL7, PRKCQ, SNX9, USP38, NSMAF, GDI2, GOT2, KHDRBS1, RSL1D1, C3orf80, SLC38A6, PRMT5, MCM6, UQCRC2, HSPA4L, SRSF10, NRN1, NUDT21, ST13, PRRG4, DDX1, TP53, STT3A,
CHCHD2, ATXN10, PSMD6, CCT8, CD200, KCNK13, PRDX1, BTF3, HNRNPA3, ORC2, HSPD1, GHITM, KCNH6, CDK4, RBBP7, CCT3, NSUN2, PSMD3, LAD1, KPNB1, PSMA3, CRYBG1, GLMN, SKIL, ANXA2,
H3C13, EEF1G, EZH2, GUSB, YWHAE, NOCT, CASP3, RPSA, MARS1, RGS1, ARL8B, RPL7A, COPB2, SDHD, SNRPE, EPRS1, PTMS, ZMAT3, PSMA2, CCT7, DKC1, FNIP1, PDGFB, TAGLN2, TM9SF3,
PTGES3, IRF4, SSB, ATP5MC3, MKNK2, CD164, RPL29, MTREX, HNRNPA1, ATL3, NAP1L1, RBBP4, ERO1A, TOMM70, LARP4, ACOT9, USP9X, NUCLEOLIN, COPS2, CCDC50, OLA1, SRSF3, GMPS, TUBB, ERGIC1,
TPM3, BHLHE40, CHORDC1, PSMD2, CSNK2A1, RPL14, ECPAS, HPRT1, TNFRSF4, CDC42, CCNG1, NT5E, PGK1, RPL4, ANKRD44, IMPDH2, C1QBP, PRELID1, RNASET2, IPO7, PSMA1, SPRY1, PTCD3, ADH4, CSDE1,
ZC3H12D, PDE9A, PCBP1, NPM1, VDAC2, ACTB, LTC4S, ALDOA, HMGCR, SKP1, GLUD1, G3BP1, HSP90AA1, CSNK1A1, NAA15, DGLUCY, GAP43, PRDX3, EIF4A1, VCP, ESD, MIF, ACLY, EIF4ENIF1, CUL1,
RBM3, NUS1, TKT, ETF1, MAPKAPK2, BCL2L1, PFKL, RAP1B, IL2RA, RPL15, GPX1, SQLE, PSAT1, PPP3R1, HIVEP1, EIF3E, GLIPR2, ACTR2, ZNF750, KARS1, SFPQ, SUCLG2, PTP4A3, CLTC, RAD23B,
EEF1A1, NDUFA10, SOWAHA, EXOC4, SMARCA5, HSPA8, CAPRIN1, MOB1A, RAB8B, PPIC, ATP5F1D, ANP32A, IL6ST, EIF4G2, CCT2, CALM1, HNRNPU, OXCT1, MATR3, SET, PSMC6, HNRNPA2B1, RPL35, TXNL1, IDI1,
SEPTIN2, ACTG1, HSPH1, DNTTIP2, UBE2B, PSMC3, SRSF1, PRPF40A, PHGDH, CGNL1, VDAC1, DNAJC2, CACYBP, PHF6, NIBAN1, MDH1, WASHC5, PSMD1, GART, CD28, RPS6KA1, BICDL1, TPR, GSPT1, WDR75,
DUSP5, SEPTIN7, CTLA4, TPD52L2, NDUFC2, CYP51A1, RPLP0, ARF1, RTN3, EIF2S3, TTC39B, FDPS, MTHFD1, CLNS1A, PSME1, EIF3A, PSMD14, PRMT1, PPP1CA, HIF1A, SMU1, CBLB, DHX15, ATP5F1C, GPR174,
UBA1, PGAM1, TCEA1, FAM20A, DCUN1D1, MYBBP1A, PSMB1, HSPA4, TUBB4B, GTSE1, CCT6A, CTNNA1, SERBP1, PLAGL2, RPS6, NOL7, PSMB6, DLAT, WIPF1, MCM3, PON2, XPO1, CSK, EEF2, FKBP4,
GOT1, KLHL9, JAK2, HSPA5, ELP2, ACTR3, ACOT7, STIP1, YWHAH, EI24, MPG, HDAC7, HNRNPC, CAPZA1, TCP1, ETV6, SLC16A10, YME1L1, PA2G4, DLD, PTPRC, TRA2B, DEK, TFRC, SEPTIN11,
LDHA, RPF1, RPL3, TRAF4, CTDNEP1, LAG3, HNRNPAB, YBX1, AGFG1, SELENOT, MAN1A1, HEATR1, PRPF8, CD44, IPO5, CCT5, MCM4, ANKRD50, BTLA, BACH2, EGLN1, SLC25A1, ACY1, RANBP2, POLR2B,
RPL13, SNRNP200, CSE1L, IARS1, RPL10, SUMO1, RCC2, NEFH, PIGQ, PSMA4, COPS6, TPI1, PIK3CD, SLC25A5, CCND2, PABPC4, TUBA1B, AEBP2, PDIA3, PSMC5, ABCE1, RUVBL2, SFXN1, RPL6, CD52,
PTBP1, RDX, HAT1, EIF2S1, API5, SFR1, ATP5F1A, PPIA, HSP90B1, DYNLL1, HSD17B10, PSMD7, IL2, HMGCS1, SLC25A3, CPD, SUPT16H, RAC1, MAPK14, HNRNPK, PTMA, VPREB1, VPS35, DHX9, SACM1L,
TMSB4X, SUB1, EED

Gene list: GSE242167_1_v_2_cd40_mouse
wt spleen strain c57bl/6 cd4+ cells î±cd40l antibody vs ko spleen strain c57bl/6 cd4+ cells cre isotype antibody (RummaGEO, )
Study: GSE242167
Link: https://rummageo.com/term-search?q=GSE242167
